Organism: Homo sapiens
Source: CM4AI KOLF21J CRISPRi Gene Perturbation Atlas, Harmonizome

Up-regulated genes (213):
ABHD15, ACE2, ACTR3C, ADAM22, ADAMTSL5, ADGB, AGT, AMN, ANKRD62, ANXA1, APOL4, AQP7, AQP9, ARGLU1, ARHGAP36, ASB15, ASB17, ATP2B3, B3GNT8, BMP5, BRAT1, C1QL3, CATSPERH, CCDC141, CCDC198,
CCDC24, CCDC42, CCIN, CCNO, CD8B2, CDK6, CENATAC, CFAP107, CFAP46, CFB, CHD2, CHST4, CLEC14A, CLTRN, CMTM8, CNNM4, COA3, CPN2, CRCP, CRHR2, CSNK2A3, CTBS, CTSF, CX3CR1, CXXC4,
CYP11A1, DCAF12L2, DLX3, DNAAF1, DNAAF3, DNAJB13, DNTT, DOK2, DUOX2, DUOXA1, EDN2, ENDOU, EPB41L4A, ERV3-1-ZNF117, EXOC3L1, EXOC7, FAM181B, FASTKD1, FFAR4, FLRT3, FOLR2, GLIPR1L2, GLYAT, GNG11, GNGT2,
GOLGA6A, GOLGA8M, GOLM2, GPX5, HBA1, HES3, HSBP1, HSD3B7, IL9R, IRX5, ITGA4, IZUMO4, KBTBD4, KCNA1, KCNJ15, LGALS3BP, LHFPL7, LHX1, LMOD2, LOC114841035, LPA, LRTM3, LSMEM1, LTBP2, MFAP4,
MLLT3, MOBP, MRC1, MROH6, MSLN, MYL10, MYL11, NAGS, NAT9, NCK1, NEK2, NEUROD2, NKX6-2, NME5, NPPC, NPR3, NR0B1, NRGN, NXPE4, OAS1, OR6B1, P2RY8, PADI1, PAGE4, PCDHB10,
PCDHB11, PENK, PERP, PGA5, PGBDF, PHYHIPL, PLEK2, PNLIPRP3, POU1F1, PPP1R27, PRDM16, PRIMPOL, PRSS53, PSMA3, PTBP3, PTGFR, PYHIN1, RAB12, RAD1, RAD9B, RASA4, RASGRP1, RERE, RFX6, RGS4,
RHCG, RLBP1, RNF25, RS1, RXFP2, S100A1, S100A4, SAA4, SCEL, SCNN1B, SCO1, SCUBE2, SDR9C7, SLC13A5, SLC17A3, SLC22A24, SLC25A31, SLC25A40, SLC28A3, SLC38A8, SLC39A4, SLC52A1, SLC6A1, SLC6A18, SLC6A4,
SLC7A13, SLCO6A1, SLFN12L, SMYD1, SOAT2, SORBS2, SOSTDC1, SPINK13, SPMAP1, STIMATE, STMN4, SULT2A1, SYTL3, TAS2R3, TBPL2, TDO2, TEKT5, TESPA1, TG, THTPA, TMEM176A, TMIGD2, TOMT, TRAF3IP3, TRIB2,
TRIM29, TUBB8, UBQLNL, VCX3B, VWA3B, VWA7, XBP1, ZAR1, ZBTB8A, ZEB1, ZNF710, ZNF804A, ZP3

Silenced gene: CACFD1
